Organism: Homo sapiens
Source: Enrichr library LINCS L1000 Chem Pert
Set type: genes differentially expressed after treatment with a drug or compound
Resource: https://clue.io/

Up-regulated or higher (64):
- ANXA11 (annexin A11)
- DAXX (death domain associated protein)
- TNFRSF25 (TNF receptor superfamily member 25)
- TDRD3 (tudor domain containing 3)
- ARHGAP26 (Rho GTPase activating protein 26)
- PLXDC1 (plexin domain containing 1)
- SMNDC1 (survival motor neuron domain containing 1)
- PIGF (phosphatidylinositol glycan anchor biosynthesis class F)
- SIKE1 (suppressor of IKBKE 1)
- PLXNA1 (plexin A1)
- BEX4 (brain expressed X-linked 4)
- ATG9A (autophagy related 9A)
- EIF5B (eukaryotic translation initiation factor 5B)
- CREB3L1 (cAMP responsive element binding protein 3 like 1)
- ERC2 (ELKS/RAB6-interacting/CAST family member 2)
- SHTN1 (shootin 1)
- RFX1 (regulatory factor X1)
- HNRNPM (heterogeneous nuclear ribonucleoprotein M)
- APOBR (apolipoprotein B receptor)
- IFT74 (intraflagellar transport 74)
- RPN1 (ribophorin I)
- SLC30A10 (solute carrier family 30 member 10)
- HFE (homeostatic iron regulator)
- ALG12 (ALG12 alpha-1,6-mannosyltransferase)
- ACRV1 (acrosomal vesicle protein 1)
- EPOR (erythropoietin receptor)
- AOX1 (aldehyde oxidase 1)
- SQLE (squalene epoxidase)
- RFPL2 (ret finger protein like 2)
- IGHM (immunoglobulin heavy constant mu)
- TFDP1 (transcription factor Dp-1)
- AP1M2 (adaptor related protein complex 1 subunit mu 2)
- ATOSB (atos homolog B)
- DCAF6 (DDB1 and CUL4 associated factor 6)
- C1orf35 (chromosome 1 open reading frame 35)
- BCLAF1 (BCL2 associated transcription factor 1)
- IDH3B (isocitrate dehydrogenase (NAD(+)) 3 non-catalytic subunit beta)
- SLC3A2 (solute carrier family 3 member 2)
- GYS1 (glycogen synthase 1)
- HROB (homologous recombination factor with OB-fold)
- COPZ2 (coat protein complex I subunit zeta 2)
- EPB41L1 (erythrocyte membrane protein band 4.1 like 1)
- TAOK2 (TAO kinase 2)
- CHRNA4 (cholinergic receptor nicotinic alpha 4 subunit)
- GLP2R (glucagon like peptide 2 receptor)
- ZNF586 (zinc finger protein 586)
- PIGB (phosphatidylinositol glycan anchor biosynthesis class B)
- PMAIP1 (phorbol-12-myristate-13-acetate-induced protein 1)
- ATP8B2 (ATPase phospholipid transporting 8B2)
- SSTR3 (somatostatin receptor 3)
- NUDT9 (nudix hydrolase 9)
- SLC5A6 (solute carrier family 5 member 6)
- PTPN21 (protein tyrosine phosphatase non-receptor type 21)
- ATP2A3 (ATPase sarcoplasmic/endoplasmic reticulum Ca2+ transporting 3)
- DPYSL4 (dihydropyrimidinase like 4)
- PRUNE1 (prune exopolyphosphatase 1)
- GJB5 (gap junction protein beta 5)
- DCAF8 (DDB1 and CUL4 associated factor 8)
- BIRC3 (baculoviral IAP repeat containing 3)
- CRBN (cereblon)
- CCHCR1 (coiled-coil alpha-helical rod protein 1)
- PKLR (pyruvate kinase L/R)
- CCKAR (cholecystokinin A receptor)
- ALG6 (ALG6 alpha-1,3-glucosyltransferase)

Down-regulated or lower (27):
- ABCC3 (ATP binding cassette subfamily C member 3)
- ADCK2 (aarF domain containing kinase 2)
- AKR1C1 (aldo-keto reductase family 1 member C1)
- ARHGAP28 (Rho GTPase activating protein 28)
- BCAT1 (branched chain amino acid transaminase 1)
- BNIP3L (BCL2 interacting protein 3 like)
- CA12 (carbonic anhydrase 12)
- CACNB2 (calcium voltage-gated channel auxiliary subunit beta 2)
- CALCRL (calcitonin receptor like receptor)
- CALU (calumenin)
- CALY (calcyon neuron specific vesicular protein)
- CCN2 (cellular communication network factor 2)
- CRY2 (cryptochrome circadian regulator 2)
- DDX19A (DEAD-box helicase 19A)
- DHRS12 (dehydrogenase/reductase 12)
- EHD1 (EH domain containing 1)
- EYA2 (EYA transcriptional coactivator and phosphatase 2)
- FBXL12 (F-box and leucine rich repeat protein 12)
- GNPDA1 (glucosamine-6-phosphate deaminase 1)
- IL17RC (interleukin 17 receptor C)
- KIR3DL1 (killer cell immunoglobulin like receptor, three Ig domains and long cytoplasmic tail 1)
- KRT5 (keratin 5)
- MAPRE3 (microtubule associated protein RP/EB family member 3)
- NAXD (NAD(P)HX dehydratase)
- RETREG2 (reticulophagy regulator family member 2)
- ZNF132 (zinc finger protein 132)
- ZNF148 (zinc finger protein 148)

Set: CPC015 NPC 24H-albendazole-10.0
